Organism: Homo sapiens
Source: Enrichr library L1000 Kinase and GPCR Perturbations
Set type: genes differentially expressed after knockdown, knockout, mutation or overexpression of the named gene
Resource: https://clue.io/

Up-regulated or higher (300):
ACIN1, ACOX3, ADAM22, ADGB, ALPP, APOOL, ARHGAP28, ASMT, ATG7, ATN1, ATP1B4, ATP2B3, ATXN7L3B, B3GALT1, B3GAT1, BBC3, BCL2, BMAL2, BPESC1, BRINP2, BRSK2, C19orf73, C2CD3, CACNA1E, CAPN11,
CBLN1, CCDC144A, CCDC57, CDC7, CDH20, CEP164, CEP170B, CFAP44, CFAP68, CFAP69, CFAP74, CHD1L, CHRNB3, CHRNB4, COL19A1, CRACDL, CROCCP3, CRYBA2, CTIF, CTNND2, CXCL2, CYRIB, CZIB, DAB1, DDR1-DT,
DLG2, DLST, DNAH17, DNAH9, DNAI1, DOCK3, DOK2, DOT1L, EFNA5, EIF1AX, ELOA2, EN2, EPHA5, ETFB, ETV1, FAM13C, FAT2, FLJ20712, FN3K, FRAT2, FSTL4, FZD9, GCHFR, GDPD5, GGA1,
GIP, GJA4, GLRA3, GMFG, GNAI1, GNB1L, GNGT1, GNL3LP1, GPR22, GPR63, GRIP1, GRK1, GRM4, H2BC21, H3C8, HCAR3, HCN4, HCRTR1, HES2, HEXA-AS1, HNRNPA3P1, HOXC8, HRC, HRH4, HS3ST3B1,
HTN3, HUWE1, HYAL4, IFNA5, IFT38, IGHMBP2, IKZF1, IKZF3, IL17A, INTS13, INTS3, IRF2BP1, ISOC1, ITSN1, KCNA2, KCNA5, KCNE1, KCNH4, KCNH6, KL, KLHL12, KNTC1, KRTAP4-7, L3MBTL1, LGALS9,
LILRB1, LILRB2, LILRP2, LIMK2, LOC100127886, LOC100505960, LOC145678, LOC157562, LOC1720, LOC257152, LOC339290, LOC441204, LOC647070, LPAR4, LRRC8B, LRRN2, LRRTM4, LZTS1, MAGED2, MAGIX, MAPK11, MAPK8IP1, MARK3, MAU2, MBTD1,
MCF2, MECP2, MED22, MFSD6, MGC13053, MKRN7P, MLNR, MNX1, MRPL46, MRPS22, MS4A6A, MTUS2, MYCNOS, MYLK3, N4BP2L2-IT2, N4BP3, NAB1, NAGA, NAP1L2, NEUROD2, NEUROG1, NLGN3, NOVA2, NPRL3, NR2C1,
NRDE2, NRIP2, NRXN2, NXF2, NXPH4, OR10H1, OR7C1, P2RX6, PAPOLB, PBOV1, PCDH11X, PCDH8, PCDHB1, PDE12, PEX26, PICK1, PIK3R3, PITX3, PLA2R1, PLCB2, PLCH1, POU1F1, POU4F3, PPARD, PPFIA3,
PPP1R3A, PPY2P, PRDM13, PRO2964, PTK2B, PTPRD, PWAR5, PWP2, PYY2, RAD52, RAP1A, RARS2, RBM26, RBMXL2, RBMY2FP, RFC1, RFPL1, RGS6, RPS6KB2, RTEL1, S1PR5, SCAND2P, SCN11A, SCN1B, SCN2B,
SHH, SHOX2, SIK2, SLC16A7, SLC1A4, SLC2A11, SLC4A10, SLC7A10, SLC7A4, SMARCA1, SMARCB1, SMG6, SPATA1, SPICE1, SPO11, SPRY4, SRC, SREBF1, ST3GAL5, ST3GAL6, ST7, ST8SIA3, STK10, STRAP, STXBP5L,
SUGP1, SULT1E1, SUMO4, SYCE1L, TAS2R8, TAS2R9, TBR1, TBX1, TEX12, THAP9, TLR2, TMEM74B, TMEM97, TNFSF11, TNR, TNRC6B, TP53I11, TRAPPC2L, TRIM23, TRIM3, TRIM46, TRMT44, TRMT9B, TRPC5, TSBP1,
TTC12, TTYH1, UBQLN2, URB1, USH2A, VHL, VPS39, WNT3, WWP2, YTHDC2, ZBTB33, ZER1, ZFP2, ZFPL1, ZNF133, ZNF208, ZNF214, ZNF343, ZNF355P, ZNF362, ZNF471, ZNF480, ZNF613, ZNF81, ZSCAN2

Down-regulated or lower (300):
ABCC4, ABCD4, ACVR1B, ADAMTS13, ADAMTS2, ADGRG3, ADRA1A, ALKBH1, ANXA13, AP2M1, APAF1, AQP6, ARHGAP17, ARMC7, ASB1, ATG3, ATP8B2, BACH2, BCAP29, BCAT1, BCKDHB, BCL7C, BCL9, BICRAL, BLTP1,
BORCS6, BTF3P11, C1GALT1C1, C1QTNF3, C6orf120, CACNA2D1, CALCB, CAMK2N1, CAMKK2, CASC3, CCAR2, CCDC106, CCL24, CCR6, CD28, CDK13, CDK18, CDY1, CEACAM6, CHRNB2, CHST10, CHST11, CLPP, CLTB, COIL,
COL8A1, COMMD4, CPN1, CROCCP2, CRYGC, CUL4B, CYLC1, CYP2A7P1, DCTPP1, DDX4, DDX47, DELE1, DIAPH2-AS1, DICER1, DLG5, DLGAP1, DOCK5, DPF3, EGLN1, EIF3B, EIF5A, ELP3, ENTREP3, ERP44, EVI5,
EVL, EXOSC1, EXOSC7, FASTKD2, FASTKD3, FCN2, FKBP15, FLJ13224, FMO1, FN1, FOXB1, FPR1, FRAT1, GBE1, GCGR, GINS3, GLG1, GLRA1, GMEB1, GOLIM4, GPR143, GRM8, GSG1, GSPT1, GTPBP10,
GUCA1B, H1-5, H3C3, H4C13, HAND2, HDHD3, HFE, HMGA1, HNF1A, HSPH1, HTR1D, IGH, IKBKE, IMPDH2, INTS15, ITGB1, ITGB3, JAK3, KAT8, KCNC2, KDM5B, KIF18A, KIF1C, KRT18, KSR1,
LAIR2, LBR, LCAT, LDHC, LEPROTL1, LGALS1, LSM4, MACF1, MAN1A2, MAP1LC3C, MBL2, MCMBP, MED13L, MGAT5, MIR622, MOS, MRAS, MT1X, MT2A, MTHFR, MTMR4, MTNR1B, NAA80, NEU3, NOL4,
NRP1, NUP188, NUP37, OMP, OSBPL10, OTUD7B, P2RX3, PAGR1, PCDHA2, PCDHB11, PFKFB4, PFN1, PGM5, PGRMC1, PHLDA1, PHOX2A, PLOD3, PLSCR3, PLXNC1, POLR1E, POLR2D, POMGNT1, POMT1, POP7, PPIAL4A,
PPM1B, PRCP, PRDM16, PRKAB1, PRKN, PRLH, PROS1, PRPF38B, PSMD2, PTPN3, PTPN9, PURG, PXN, QARS, RABIF, RAP1B, RBL2, RBP1, RECQL4, RECQL5, RMDN3, RNF138, RNFT1, RPL12, RPL13A,
RPL19, RPL28, RPL29, RPL30, RPL37, RPL7, RPLP0, RPLP2, RPS12, RPS16, RPS19, RPS20, RPS27, RPS29, RPS3, RPS6KA4, RPSA, RRP1B, SAMD4A, SBSPON, SCIN, SCN5A, SDF2L1, SEMA3D, SEMA4D,
SFT2D2, SIPA1, SIX3, SLC15A1, SLC1A1, SLC22A6, SLC25A14, SLC27A5, SLC38A12, SLC38A2, SLC61A1, SLC9A5, SLC9A7, SMS, SNTB2, SOS2, SPAG7, SPRY2, SSTR5, STAG2, STAMBPL1, STOML1, SVEP1, SVIL, SYNGR3,
SZRD1, TBL1X, TBXAS1, TEDAR, TFEB, TGM4, THAP1, THAP11, TMEM131L, TMSB10, TNFRSF21, TOLLIP, TOP3A, TOR1A, TRIM5, TSSK1B, TUBA3D, TYW1, TYW2, UBB, UBOX5, UBXN1, UNC13A, UNC5C, USP19,
VAMP5, VBP1, VIPR2, VPS28, VSTM4, VWA7, WDR37, WDR44, WWTR1, XKR8, XPA, XPOT, YY1, ZBP1, ZC3H13, ZDHHC3, ZFY, ZFYVE26, ZNF106, ZNF155, ZNF174, ZNF408, ZNF544, ZNF771, ZNRF4

Gene list: TGFBR2 knockdown 96h HEPG2
